Organism: Homo sapiens
Source: Harmonizome dataset LINCS L1000 CMAP Chemical Perturbation Consensus Signatures
Set type: small molecule perturbation
Association: gene-small molecule associations by differential expression of gene following small molecule perturbation
Measurement: gene expression by L1000 assay

Increased expression (8):
- HMOX1 (heme oxygenase 1)
- HSPA1A (heat shock protein family A (Hsp70) member 1A)
- HSPA8 (heat shock protein family A (Hsp70) member 8)
- TXNRD1 (thioredoxin reductase 1)
- GCLM (glutamate-cysteine ligase modifier subunit)
- ME1 (malic enzyme 1)
- SLC7A11 (solute carrier family 7 member 11)
- FOSL1 (FOS like 1, AP-1 transcription factor subunit)

Decreased expression (1):
- RFX5 (regulatory factor X5)

Gene set: CVF-SUMO-11
